Organism: Homo sapiens
Source: Harmonizome dataset CMAP Signatures of Differentially Expressed Genes for Small Molecules
Set type: small molecule perturbation
Association: gene-small molecule associations by differential expression of gene following small molecule perturbation
Measurement: gene expression by microarray

Increased expression (100):
- GZMK (granzyme K)
- CD82 (CD82 molecule)
- RAB27B (RAB27B, member RAS oncogene family)
- PDCD2 (programmed cell death 2)
- CEACAM5 (CEA cell adhesion molecule 5)
- LRP2 (LDL receptor related protein 2)
- NRTN (neurturin)
- FLJ42627 (uncharacterized LOC645644)
- SLC35E2A (solute carrier family 35 member E2A (pseudogene))
- HIPK2 (homeodomain interacting protein kinase 2)
- PLAUR (plasminogen activator, urokinase receptor)
- SLC24A3 (solute carrier family 24 member 3)
- COPZ2 (coat protein complex I subunit zeta 2)
- RHOBTB2 (Rho related BTB domain containing 2)
- SIK3 (SIK family kinase 3)
- SWAP70 (switching B cell complex subunit SWAP70)
- MAGOH2P (mago homolog 2, pseudogene)
- PER1 (period circadian regulator 1)
- G6PC2 (glucose-6-phosphatase catalytic subunit 2)
- MIIP (migration and invasion inhibitory protein)
- ABHD6 (abhydrolase domain containing 6, acylglycerol lipase)
- SCAND2P (SCAN domain containing 2 pseudogene)
- PTPN21 (protein tyrosine phosphatase non-receptor type 21)
- PMS2P2 (PMS1 homolog 2, mismatch repair system component pseudogene 2)
- TNFRSF25 (TNF receptor superfamily member 25)
- LMF2 (lipase maturation factor 2)
- C1QL1 (complement C1q like 1)
- APBA2 (amyloid beta precursor protein binding family A member 2)
- VLDLR (very low density lipoprotein receptor)
- EGFL7 (EGF like domain multiple 7)
- SYNRG (synergin gamma)
- ST3GAL5 (ST3 beta-galactoside alpha-2,3-sialyltransferase 5)
- NOL10 (nucleolar protein 10)
- CRIP1 (cysteine rich protein 1)
- KCNN1 (potassium calcium-activated channel subfamily N member 1)
- MARK2 (microtubule affinity regulating kinase 2)
- APOM (apolipoprotein M)
- ZNF768 (zinc finger protein 768)
- PROS1 (protein S)
- PDK1 (pyruvate dehydrogenase kinase 1)
- REPS1 (RALBP1 associated Eps domain containing 1)
- ZFP64 (ZFP64 zinc finger protein)
- STS (steroid sulfatase)
- RUSC2 (RUN and SH3 domain containing 2)
- CA5B (carbonic anhydrase 5B)
- APLP2 (amyloid beta precursor like protein 2)
- CPSF4 (cleavage and polyadenylation specific factor 4)
- NRF1 (nuclear respiratory factor 1)
- MTAP (methylthioadenosine phosphorylase)
- MOCS1 (molybdenum cofactor synthesis 1)
- INPP5B (inositol polyphosphate-5-phosphatase B)
- FAS (Fas cell surface death receptor)
- B3GNT4 (UDP-GlcNAc:betaGal beta-1,3-N-acetylglucosaminyltransferase 4)
- RPL10L (ribosomal protein L10 like)
- SLC1A4 (solute carrier family 1 member 4)
- CTDP1 (CTD phosphatase 1)
- VIPR1 (vasoactive intestinal peptide receptor 1)
- STMN1 (stathmin 1)
- NRP2 (neuropilin 2)
- FZR1 (fizzy and cell division cycle 20 related 1)
- KAT6A (lysine acetyltransferase 6A)
- PDCD6 (programmed cell death 6)
- FSCN1 (fascin actin-bundling protein 1)
- LPCAT3 (lysophosphatidylcholine acyltransferase 3)
- MED25 (mediator complex subunit 25)
- STX7 (syntaxin 7)
- TMEM120B (transmembrane protein 120B)
- NECAB2 (N-terminal EF-hand calcium binding protein 2)
- NR2F1 (nuclear receptor subfamily 2 group F member 1)
- TRD (T cell receptor delta locus)
- ACVR1B (activin A receptor type 1B)
- CAMSAP1 (calmodulin regulated spectrin associated protein 1)
- REC8 (REC8 meiotic cohesin complex component)
- VAMP5 (vesicle associated membrane protein 5)
- PCDHB3 (protocadherin beta 3)
- FKBP10 (FKBP prolyl isomerase 10)
- TAF1 (TATA-box binding protein associated factor 1)
- DGCR2 (DiGeorge syndrome critical region gene 2)
- FGF12 (fibroblast growth factor 12)
- IL5RA (interleukin 5 receptor subunit alpha)
- SYMPK (symplekin scaffold protein)
- SZT2 (SZT2 subunit of KICSTOR complex)
- LY86 (lymphocyte antigen 86)
- STON1 (stonin 1)
- MUC1 (mucin 1, cell surface associated)
- ADGRL1 (adhesion G protein-coupled receptor L1)
- ERMAP (erythroblast membrane associated protein (Scianna blood group))
- CHRNB2 (cholinergic receptor nicotinic beta 2 subunit)
- MXD4 (MAX dimerization protein 4)
- LZTR1 (leucine zipper like post translational regulator 1)
- SLC30A5 (solute carrier family 30 member 5)
- RIMS3 (regulating synaptic membrane exocytosis 3)
- RHBG (Rh family B glycoprotein)
- RAC2 (Rac family small GTPase 2)
- CDC25A (cell division cycle 25A)
- DNAJB12 (DnaJ heat shock protein family (Hsp40) member B12)
- IGFBP3 (insulin like growth factor binding protein 3)
- VPS37B (VPS37B subunit of ESCRT-I)
- KRT15 (keratin 15)
- TRIM36 (tripartite motif containing 36)

Decreased expression (98):
ACTL8 ADAP2 APOLD1 ARRB1 B3GALT4 BAHCC1 C19orf73 CACNA2D2 CCNO CHRM3 CORO2A CSF1R DNAJC28 DZANK1 EEF2KMT EFHD2 EMID1 ENTREP1 F2R FAM131A FBRS FBXO22 FBXW4P1 FER FILIP1L
FOSL1 GADD45G GALNT12 GFOD1 GFPT2 GINS4 GPR143 GPR27 H3C2 HOXC10 HYI IFNAR1 IQSEC2 IRAK4 KCNK15 KCTD20 KCTD7 KLK5 LHX1 LIG4 LSM14B LYPLA2P1 LYRM9 MACF1 MBNL3
MBTD1 MED15 MINDY1 MPP3 NALF2 NDUFAF7 NFKBIB NHEJ1 NIPAL2 NPIPB15 NRGN ODAD2 OSMR PACS1 PDIA3 POLR1HASP POM121 PPT2 RAB3D RALGPS2 RHPN1-AS1 RNF122 RNF2 RPL23AP32 SLC12A8
SLC16A10 SLC25A23 SLC26A2 SLC46A3 SLC52A1 SLC67A1-AS SNAI2 SPACA9 STEEP1 TCHH TMC7 TMEM209 TPST2 TTC17 VAX2 WDR91 WFDC2 WLS XK ZNF211 ZNF446 ZNF652 ZNF675

Gene list: mebhydrolin-3269
